Bromodichloromethane-430 mg/kg in CMC-Rat-Kidney-3d
Rattus norvegicus, Enrichr library DrugMatrix

Set type: genes differentially expressed in rat or human cells and tissues after a compound
Resource: https://ntp.niehs.nih.gov/drugmatrix/

Up-regulated or higher (302):
Cnppd1, Atp5mc2, Pck1, Ctsl, Cuta, Ugt2b7, Uso1, Nit1, Slc22a12, Hmgn1, Ugdh, Sf3b2, Rpl29, Ccdc47, Ndufa3, Txnip, Abcb6, Asns, Srxn1, Ephx1, Pcbp1, Cib1, Hexa, RGD1564906, Mrpl10,
Ostf1, Gdi2, Lypla2, Ak4, Rhoa, Litaf, Tmem167b, Rnf10, Mfn2, Ppp2cb, Acaa1b, Rps8, Glul, LOC120102456, Mrpl17, Pecr, Tmt1a, Mrps18b, LOC685548, Pck2, Taldo1, Plpp2, Dab2ip, Cth, Lamtor1,
Slc25a10, Atp6v0e2, Rnps1, C17h6orf62-ps1, Atad1, Anp32a, Acsl3, Dsp, Snx5, Stard7, Minpp1, Prps1, Rab11fip5, Hprt1, Cxxc5, Slc12a2, Apoe, Tcp1, Lsm14a, Cyp4a8, Folr1, Sdcbp, Gstp1, Mrps7, Rpl21,
Pfdn1, Rps6, Stradb, Nop53, Timm23, Zwint, Phb2, Eci3, Lamtor2, Hspa5, Mat2b, Rpl39, Ctbp1, Atp1b1, Pacc1, Gclm, Ren, Cyb5a, Pccb, G6pc1, Lamp1, Akr7a3, Rack1, Cyb5b, Rpl32,
Metap1, Snx3, Fbxw11, Eef1g, Clta, Jade1, Snrpel1, Rps20, Zfp598, Cd63, Atp5mc1, Slc37a4, Mgst1, Btbd2, Ctsh, Gpnmb, Psma4, Hnrnpa1, Tprg1l, Vegfa, Ppp1r1b, Arf4, Hadhb, Fbxw5, Cdr2,
Tnfrsf12a, Ppp2ca, Pfdn2, Gsta2, Nr0b2, Gspt1, Tmem147, G0s2, Wdr13, Rraga, Rnf5, Slc27a2, Srm, Tomm22, Chmp5, Thada, Tmed2, C1qbp, Nqo1, Plekhb2, Cmpk1, Vps29, Ubqln1, Ugp2, Adh1c,
RGD1561181, C20h6orf136, Cstb, Hnrnpf, Abcc4, Fhl1, Pgrmc1, Pdk2, Smim14, Ap2m1, Cxcl11, Slc6a8, Rpsa, Csrp1, Ldhb, Rufy1, Tmed10, Tsc22d1, Myh9, Rexo2, Use1, Ddx27, Clp1, Rps3a, Tmbim6,
Rpl10a, Tubb4b, Slc38a3, Ermp1, Guk1, Sec11a, Irak1, Eif3g, Atad3a, Cnn3, Dgat2, Plau, Timm13, Sptbn1, Arid2, Aadat, Ube2j2, Wsb2, Emc3, UGT1A6, Ssr2, Spp1, Fat1, Lyplal1, Tmem134,
Pttg1ip, Gstt3, Sumo3, Eif2s1, Cul3, Nme2, Eef1b2, Npm1, Mgp, Ninj1, Bpnt1, Ubl3, Eps8, Rheb, Epcam, Sars1, Ndufb11, Suclg1, Rps7-ps20, Rab5if, Kcna2, Bzw1, Rnf181, Prdx1, Ybx3,
Tsc22d4, Tmem43, Dnttip2, Cryab, Odc1, Card19, Dazap1, Ltap1, Fkbp11, Rpl10, Rpl23, Serp1, Cpt1a, Selenof, Abcc2, Tmed9, Ggh, Id3, Rpl6, LOC103690178, Hao2, Ccl6, G6pd, Eif2s2, Tmem205,
Psat1, Gars1, Eif4g2, Cisd1, Pgam1, Rps19, Psma1, Tor1aip1, Kansl2, Canx, Fkbp5, Ptpn11, Gstm1, Macrod1, Eif3h, Macroh2a1, Scamp4, Rpl12, Tns1, Jagn1, Selenop, Acox1, Glyatl2, Rps5, Tsen34,
Itgb1, Mif, Slc2a2, Maf1, Rab29, Itpa, Sult1a1, Mrps35, Rps15, Slc4a4, Wls, Rad23b, Gpat4, Rps17, Ppp3r1, Lrpprc, Plpbp, Etnk1, Vmp1, Gsr, Rps10, Coa5, Ccng1, Anp32e, Prr15,
Perp, Tpt1

Down-regulated or lower (298):
Abhd17c, Acaa2, Acadm, Acat1, Acsm2, Acss2, Acta2, Acy1, Adora3, Agxt2, Aif1, Akr1a1, Akr1b1, Alas2, Ankrd13c, Anpep, Anxa5, Apcs, Aspa, Atp5f1a, Atp5f1c, Atp5mc3, Atp5pb, Atp5po, Atp6v1a,
Atrnl1, Bkgd, Bmal1, Bri3, Btf3, Btg2, C18h18orf32, C5h1orf210, Calb1, Calml4, Camk2n1, Capn7, Ccn2, Cd74, Cdip1, Cdkn1c, Cela1, Ces1c, Cfl1, Chchd3, Chd1l, Chpt1, Chst10, Churc1, Ciapin1,
Cltrn, Cmbl, Cmtr1, Cog2, Col6a3, Comt, Cops6, Cops9, Cox7a2l, Cpeb4, Crem, Crtap, Crym, Cryz, Cx3cl1, Cxcl10, Cxcl12, Cycs, Dao, Dcxr, Ddc, Decr1, Defb1, Degs1, Depp1,
Dgkg, Dio1, Dlc1, Dmgdh, Dnpep, Dpp7, Dpys, Dram2, Dus1l, Dusp3, Dusp7, Echdc1, Eef2, Egf, Ehd1, Eln, Enpep, Ephx2, Esd, Espn, Faap24, Fahd1, Fahd2a, Fbln5, Fbp1,
Fcgr3a, Fgf9, Fh, Flna, Fmc1, Fmo1, Fmo3, Fn3k, Fth1, Furin, Fxyd2, Gadd45a, Gal, Galnt11, Gatm, Gc, Glod5, Gpm6a, Gpx3, Grem1, Grhpr, Grpel1, Gsta3, Gucy1b2, H1f0,
Haao, Hadh, Hbs1l, Hdip1, Herpud1, HIST1H4B, Hmga2, Hnmt, Hopx, Hpgd, Hrg, Hsd11b2, Hspa8, Hspe1, Iah1, Ibsp, Idh3g, Idi1, Igfbp5, Immt, Inmt, Inpp5f, Irf2bpl, Irf7, Itm2c,
Kiaa1191, Kifap3, Pnp, Kmo, Krt7, L3hypdh, Lactb2, Ldhal1, Ldhd, Lgals3bp, LOC100910973, LOC302085, Lrpap1, Lsp1, Ltbp4, Lyz2, Marcks, Mcrip2, Mdh1, Mgat4b, Mmp2, Mpc1, Mpst, Mrfap1, Mrpl16,
Mrps25, Msmo1, Msrb1, Mtarc2, Mtmr11, Mxd4, Nat8f3, Ncbp1, Ndufa10l1, Ndufa5, Ndufb10, Ndufb5, Ndufb8, Ndufs7, Ndufv2, Nid2, Nr1h4, Nrep, Nudt16l1, Oplah, Osgin1, Pah, Palm2akap2, Papss1, Park7,
Pbld1, Pcca, Pcolce, Pdia3, Per1, Pgcka1, Pitpnb, Pklr, Plac8, Pnrc1, Polr2f, Popdc2, Ppp1r1a, Prkra, Proc, Prodh2, Prph, Prss8, Psmb3, Psmb7, Psmd2, Psme1, Psph, Ptcd3, PTHR1,
Pts, Rab11a, Rab17, Ran, Ranbp1, Rarres2, Rbp1, Retsat, RGD1565157, RGD1565889, Rida, Rin2, Rnaset2, Rps11, RT1-Da, RT1-DMb, S100a1, S100a4, Sat2, Scnm1, Sdhb, Sdhd, Slc16a1, Slc17a5, Slc22a1,
Slc22a2, Slc22a5, Slc25a30, Slc39a8, Slc3a1, Slc7a12, Slco1a1, Smad5, Snw1, Snx2, Snx6, Sod1, Sostdc1, Sparc, Spp2, St3gal6, St6galnac3, Sub1, Tacr1, Tbca, Tff3, Tgoln2, Thnsl2, Tmem14c, Tmem150a,
Tmem176a, Tmem223, Tmem39b, Tmlhe, Tnc, Tnfsf13, Tpcn1, Trim35, Tsc22d3, Tsku, Tspan8, Tst, Txn1, Tyrobp, Umod, Uqcrc2, Vdac2, Washc3, Wfdc2, Xylb, Ypel3, Zfand6, Zfp638
